# IGF1R_druginhibition_46_GSE14024

Organism: Homo sapiens
Source: Enrichr library Kinase Perturbations from GEO
Set type: genes differentially expressed after knockdown, knockout, mutation or overexpression of the named gene
Resource: http://www.ncbi.nlm.nih.gov/geo/

Up-regulated or higher (300):
ABHD12 ABHD6 ACADM ACADS ACKR4 ADAM23 AK3 AKR1B1 ALDOB AMPD3 ANGPTL1 AP4M1 APH1B ARC ARID2 ARSA ARSK ASAP1 ASPA ATP2A3 ATP6V0B ATP6V0E1 ATP6V1A ATP6V1C1 ATXN1
ATXN1L AUH B4GALNT2 BAALC BAAT BACE1 BAZ2B BFAR BNIP3L BPHL BRAT1 C11orf71 C2CD3 C9orf152 CAMK1D CASP4 CBFA2T2 CCDC97 CCNDBP1 CCNG1 CDK19 CEP120 CFAP119 CIRSR COL4A5
COL4A6 CPT1C CRBN CREBRF CRHR2 CRLF2 CSNK1G1 CST3 CTSB CUL1 CXCL12 CXCL2 CXCL6 CYB561D1 DAB2 DAZ2 DAZAP2 DBNDD2 DCLK2 DECR1 DIPK1A DLG5 DMPK DNAJC18 DNAJC30
DNAL4 DPP7 DTX4 EFHC1 EIF4A2 EMB EPB41L4A EPC1 EXOC4 FAM20C FAM53B FAM8A1 FBXL17 FECH FLAD1 FLCN FNDC3B FTH1 FURIN GAS7 GATA2 GFRA2 GHR GIPR GLT8D1
GPAM GPC6 GPR146 GRINA GRN GSTM1 GSTM5 H2BC18 HACD2 HACL2 HEXA HEXB HLA-DQB1 HPCAL4 HSCB HSPB6 IFFO1 IFT122 IFT140 IGF1 IGF2BP2 IGFBP7 IGIP INSIG2 IQSEC1
IRF1 ISCU ITPRIPL2 IVD JMY KCNJ12 KCNT1 KCTD21 KDM3A KIF3A KLF9 KRT6B LAMP2 LARGE1 LASP1 LGALS8 LMBRD1 LRRC56 LXN LZTS2 MACO1 MACROD1 MAMDC2 MAP1LC3B MARCHF5
MCUR1 MERTK MIF MINDY1 MKNK2 MKRN1 MOBP MSLN MSMB MSRB3 MTFR1L MTIF3 MTMR3 NAPA NARF NBR1 NCAM1 NCOR1 NDUFB9 NEGR1 NFKBIA NGFR NHERF1 NHLRC3 NR2E3
NUDT16L1 ODAD2 OSBPL9 OTUD7B PAN3 PAPPA PARP3 PAWR PBX2 PCED1A PDGFRB PEPD PHACTR1 PHF7 PHTF1 PHYH PINK1 PIP4K2A PLCB4 PLXDC1 PMEPA1 PMP22 PPFIBP1 PPP1R13B PPP1R3E
PPP3CA PPP4R1 PPTC7 PRDX2 PRKAR1A PTPRF PXDN PXN RASGRF1 RBM22 RC3H1 RELL1 REP15 RFX3 RHBDL2 RHEBL1 ROCK2 RPL18A RPL3 RRAGC SAMD10 SDCBP SERF2 SERPINB6 SETD4
SHLD1 SIK2 SIVA1 SKAP2 SKP1 SLC17A6 SLC25A11 SLC25A23 SLC25A51 SLC30A1 SLC44A1 SLC50A1 SLFN5 SMARCAL1 SMIM20 SMIM22 SNX17 SNX19 SNX24 SOCS3 SPSB1 SPTAN1 SRCAP STK24 STRA6
SULF2 SURF2 SVIL TAFA2 TBL1XR1 TCEANC2 TEF TEX26 TFCP2 THBD THRA THSD7A TLE3 TMBIM6 TMEM131 TMEM41A TMEM50A TMEM86A TMUB2 TNRC6A TOB2 TPP1 TPRG1L TRIM41 TRIM5
TSC22D4 TSPAN32 TSPO TTLL5 UCP2 ULK2 USF2 USP19 USP9X VAMP5 VAPA VPS26C VWA5A VWCE WDR1 WDR13 WDR45 WIPI1 ZFAND5 ZFAT ZNF251 ZNF512B ZNF595 ZNF710 ZSCAN22

Down-regulated or lower (300):
ABCC4, ACAT2, ACTG1, ACTR3, AHCY, AIDA, ALG14, AMD1, ANXA3, AQP1, ARPC2, ATAD1, ATAD2, ATL2, BAZ1A, BBLN, BPIFC, BRMS1L, BRWD1, BTBD10, BZW2, C1QBP, CAD, CCNA2, CCNB1,
CCND1, CCND2, CCT3, CCT6A, CD44, CDC20, CDC42SE2, CDK1, CDK17, CDR2, CEMIP2, CENPF, CENPM, CENPN, CENPQ, CENPT, CEP128, CEP43, CEP57L1, CEPT1, CIT, CKS2, CLCF1, CLN8, CLPTM1L,
CNOT1, CRLF3, CRLS1, CRYZ, CSE1L, CSTF2, CTH, CYRIB, DENND10, DESI2, DHCR7, DIAPH1, DLK1, DNAJC10, DNMT1, DPF1, DTL, DUSP4, DUSP6, EEF1E1, EHD4, ELAVL2, ELOVL6, ELP2, ELP4,
EME1, EMP1, ENC1, ERCC6L, ERG28, ERGIC1, ESPL1, ETV1, ETV5, EXOC3L2, EZH2, FADS1, FAM110C, FAM114A1, FAM171B, FARSB, FBXO5, FKBP1A, FKBP9, FLRT2, FLRT3, FNTB, FOSL1, FZD3, FZD4,
G2E3, GALM, GART, GAS2L3, GCSH, GGCT, GNB4, GNL3, GNPNAT1, GOLM1, GPD2, GRB14, GSDME, HAUS2, HELLS, HIPK2, HMGCR, HSD17B7, HSPA13, HSPD1, IARS1, IL33R, ING1, INSIG1, INTS11,
IPO9, ITGA6, ITGAE, IWS1, JDP2, KCTD3, KIF21A, KIF23, KIF24, KIF2C, KNSTRN, KNTC1, KPNA2, KRAS, LACTB2, LBR, LCLAT1, LMAN1, LRP8, LRRC8C, LRRFIP1, LSM7, LSS, MAK16, MAP9,
MAST2, MIS18BP1, MKI67, MMUT, MOCS2, MORN4, MYO1B, NAPB, NARS1, NAV2, NCAPH, NDC1, NMT2, NOP16, NQO1, NSF, NUDT5, NUP107, NUP160, NUP35, NUP37, NUP54, NUSAP1, OCIAD2, ODC1,
OSTF1, PAK1, PAPSS1, PARVB, PCK2, PCLAF, PCNA, PCNX4, PDZD8, PHF6, PITHD1, PITPNB, PLCXD2, PLK1, POLR2C, POP1, PPP1R2, PRC1, PRKCB, PRPS1, PRR14, PSAT1, PSMD14, PSMD7, PTAR1,
PTCHD4, PTK2, PTPRG, PTTG1, QDPR, QRSL1, QSOX2, RAB23, RACGAP1, RAI14, RALGPS2, RAP1B, RASSF3, RBBP7, RIOK1, RNASEH2B, RND3, RPS10, RPS2, SCARB1, SEC11C, SEC22B, SEC23B, SEC61A2, SEH1L,
SENP1, SERP1, SERTAD2, SET, SGO2, SH3GL3, SHCBP1, SHMT1, SIAH2, SKA1, SKP2, SLC1A5, SLC25A33, SLC30A4, SLC35B1, SLC38A1, SLC5A3, SMC4, SNAPC2, SNRPD1, SNX27, SPAG5, SPC25, SPDL1, SPRED2,
SPRY2, SQLE, STEAP1, STIL, STK39, STMN1, SYDE2, TAB2, TAF1B, TAF5, TBC1D22B, TCF19, TCP1, TEDC2, TEX30, TIMM8A, TMBIM1, TMCC3, TMED2, TMEM109, TMEM50B, TMEM74, TNFRSF12A, TOPBP1, TPM3,
TPX2, TRUB1, TSLIG3A, TSPAN14, TUBA1A, TUBA1B, UBE2L3, UGGT1, VOPP1, VPS37A, WDFY2, WDR20, WDR36, WDR45B, WWTR1, XBP1, XPO7, XPOT, YWHAB, ZDHHC21, ZNF280B, ZNF414, ZNF511, ZRANB3, ZWINT

Study: GSE14024
